Asxl2 Leads Myeloid Malignancies GSE97021 1
Mus musculus, Enrichr library RNAseq Automatic GEO Signatures Mouse

Study: GSE97021
Set type: genes differentially expressed between conditions of a GEO RNA-seq study

Up-regulated or higher (250):
Klhdc9, Nat8f4, Plekhg1, Ndrg2, Sema3g, Tmem45a2, Rassf7, Itgax, Wdr86, Lck, Jag1, Naprt, Cyp27a1, Gm5784, Megf6, Farp1, BC064078, Maob, Gm2420, Rtl6, Plxnb1, Bin1, Epb41l4b, Fbln1, Unkl,
Scarf1, Col4a1, Klf4, Miip, Mfng, Evi5l, Fzd8, Tbc1d16, Zfp462, Aldh3b2, Fn1, Ces1d, Rtkn, St14, Napsa, Rnase2a, Col5a1, Il12rb1, Macroh2a2, Cd6, Tcp11x2, Pik3ip1, Gm12937, Abtb3, Tln2,
Dnaaf3, Pisd, Pcdhb16, H1f0, Col27a1, Large2, Irf8, 5730507C01Rik, Fam167a, Acacb, Ralgds, Dgkk, Zfp988, Mier2, Grm4, Arhgef26, Kank3, Cxadr, Naga, Col4a2, Adcy3, Pcdhga3, Sned1, Amotl1, Ifi30,
Dcbld1, Prdm16, Cnmd, Rapgefl1, Rassf10, Frmd6, Itpr3, Casp12, Isoc2b, Dusp5, Sorcs2, Bmpr1a, Gm2163, Enkur, Ptk7, Dnmt3l, Agrn, Tmem178, Grap, Sema6b, Mgst2, Ephb2, Evpl, Crip1, Stfa1,
Gm5627, RP23-202K1.1, Ptprd, Erdr1x, B3gnt8, Myo18b, Abcg1, Cfap57, Rnf217, Rasgef1a, Ptprs, Spata31f1b, Col6a6, Ptprf, Chil4, Neurl1b, Gimap6, Adamts5, Npr1, Clec4b2, Klhl30, Irs1, Vwf, Gm13301, Lipg,
Tnfsf10, Rasa4, Thbd, Timp3, Ccl19, Notch3, Arhgef10l, Cldn4, Has2, Pkd1l1, Erc2, C1ra, Pdzd2, Ces2e, Stc2, Kdm5c, Sdc2, Scnn1a, Ggt1, Adamts17, Pisd-ps1, Pknox2, Mcf2l, Plpp2, Gm3020,
Fam20c, Ugt8a, Gm17081, 4930578G10Rik, Mefv, Grik5, Ece1, Gm10600, Ntn1, Ccl27a, Celsr2, Numbl, Lgals1, Ttll11, Mylip, Galnt14, B630019K06Rik, Lrp4, Aoc3, Endou, Cep170b, Ust, Sertad4, Pim1, Ptpro,
Pcdhgc3, Lsp1, Gm6024, Dglucy, Gm18588, Tert, Slc22a13b, Nab2, Parp3, Gm5859, Robo4, Mpnd, Gm3883, Sh3pxd2b, Gm10409, Klrb1f, Gm13302, Gbp5, Cul9, Evc2, Spsb4, Ifitm1, Padi1, Pcdhb18, Aff2,
Wbp1, Als2cl, Dnah1, Dbn1, Atp9a, Gjb3, Icosl, Acy3, Serpinf1, Cgnl1, Fam135a, Lamb2, Rps8-ps4, Pcdhga8, Cacna1e, Slc2a9, Acox3, Pced1a, AC149090.1, Stum, Arid5a, Ret, Gm16867, Camkk2, Sfi1,
Grb7, Trpm4, Clec10a, Pcdhb17, Rab15, Zdhhc8, Lfng, Vill, H2-T23, Ly6c2, Arfgef3, Gbp9, Cacna1b, Frmpd4, Dynlt1b, Orm1, Pls3, Zap70, Efhd1, Rnf152, Tafa4, Hmcn2, Olfm1, B4galnt4, Prkag2

Down-regulated or lower (250):
Trp53bp2 1110032F04Rik Arfip1 Abcb1b Dsp Epb41l5 Raph1 Fas Msmo1 Pbx3 Adk Man1a2 Cd200r4 Arhgef28 Gm13772 Atp6v0a1 Gnb4 Igkv1-117 Ubxn2a Mcoln3 Il18 Sox5 Wdfy3 Slc45a3 Trib2
Cd209g Bank1 Prkd3 Edem3 Gm44503 Gpd1 Ank Prss16 Asxl2 Fgd6 Cep112 Cenpv Slc7a8 Dyrk3 Phf10 Nphp1 St6galnac3 Itgb5 F2r Rgl1 Sfxn2 Jchain Tpm1 Epha7 Cd209f
Eya1 Asph Apob Ms4a2 Zfp57 Cd180 Sqle Flvcr1 Chp2 Fgf1 Tmcc3 Vamp5 Ca2 Igkc Dock7 Suox Asns GM28038 Clip1 Arl3 Ptpn12 Fnip2 Pklr Frmd4b Ighv11-2
Gm15452 Myom3 Dab2 Gm15542 Gpr65 Aph1b Itsn1 Gm4322 C1qb Rab4a Nbeal1 Igkv14-126 Tlr2 Adamts6 Mthfd2l Ighv1-80 Evi5 Atp7a Iqcb1 Zc3h12c Hspa4l Dysf Klhl12 Ighv5-6 Aplp2
Enpp4 Acss2 Psd3 Fcna Prss34 Gramd1c Fkbp14 Nfia Dapk2 Lrrc75b Itih5 Ell2 Picalm P4ha1 Chst10 Cpa3 Nrp1 Hectd2 Bmpr2 Ctsl Cd4 Slc8a1 Selenop Acot6 Cox17
Ublcp1 Prkg1 Lpin2 Plxnc1 P2ry13 Nedd4 Col14a1 Rhox4b Septin8 Lgr4 Axl Aldh1a7 Kcna2 Mfsd6 Pros1 Galnt3 Plek Hif1a Ppp2r1b B3galnt1 Lrba Ston2 Adamts3 Arhgap10 Syde2
Il1rl1 Gm11353 Itga6 Mns1 Arhgap5 Gm9830 Plscr4 Map3k20 Serf1 Dzip1 Sc5d Dse Sh2d4a Casp3 Tanc2 Fyb1 Lrrc9 Ahi1 Ppm1e Tjp1 Calcrl Abcd3 Mtap Gng10 Marchf8
Inpp4b Cd200r1 Pip4k2a Slc44a1 Pdzk1 Cd99l2 Adgrl2 Map4k5 Rasgef1b Map7d3 Gm11743 Slc16a10 Bend4 Mast4 Scd1 Gm14117 Arhgap29 Synpo2 Kbtbd8 Gvin-ps4 Cdc42bpa Otud7b Slc14a1 Snca Cd163
Itgb3 Ptpn13 Enpp1 Slc22a3 Pcdh7 Vstm4 Prnp Tlk1 Prkaa1 Pgap1 Chl1 Perp Gcnt1 Prkar2b Mrc1 Itga9 Myo9a Tmem231 Lima1 Klhl8 Pkd2 Col4a3 Lipa Dync2li1 Pstk
Tet1 Cpox Cdkl2 Myo10 Lrig1 Gvin1 Specc1 Plekha8 Hdac9 Pgap4 Xrcc5 Eeig2 Vps13a Lpxn Spp1 Dst Kcnj10 Siglec1 Myo1d Igkv1-135 Plcb4 Aqp1 Igkv3-2 Gdpd1 2810025M15Rik
